Set: CPD001 MCF7 6H-cefotaxime sodium salt-10.0
Species: Homo sapiens
Database: Enrichr library LINCS L1000 Chem Pert
Set type: genes differentially expressed after treatment with a drug or compound
Resource: https://clue.io/

Up-regulated or higher (22):
- AKAP9 (A-kinase anchoring protein 9)
- APOC4 (apolipoprotein C4)
- ASGR2 (asialoglycoprotein receptor 2)
- ASMT (acetylserotonin O-methyltransferase)
- BRCA2 (BRCA2 DNA repair associated)
- BTF3P11 (basic transcription factor 3 pseudogene 11)
- CASP10 (caspase 10)
- CRB1 (crumbs cell polarity complex component 1)
- DPT (dermatopontin)
- DTNB (dystrobrevin beta)
- EPS8L1 (EPS8 signaling adaptor L1)
- GOLGA1 (golgin A1)
- LEPR (leptin receptor)
- NRIP1 (nuclear receptor interacting protein 1)
- NTRK2 (neurotrophic receptor tyrosine kinase 2)
- PIK3R4 (phosphoinositide-3-kinase regulatory subunit 4)
- PLEKHJ1 (pleckstrin homology domain containing J1)
- SPR (sepiapterin reductase)
- TLR4 (toll like receptor 4)
- ZNF10 (zinc finger protein 10)
- ZNF83 (zinc finger protein 83)
- ZNF91 (zinc finger protein 91)

Down-regulated or lower (37):
A4GALT, ABI2, ACAA2, ADAM17, ALDH9A1, ANKRD46, APLNR, ARID4B, ARSD, ASS1, AUP1, BBIP1, CBFA2T2, CCHCR1, CEP76, CFLAR, CLEC1B, COPZ1, CYP2E1, FCGR2C, GLYR1, ICAM2, IL6ST, KBTBD2, KRIT1,
LPAR2, PCMT1, PKLR, SLC25A13, SOX11, TFAP2A, WASHC3, ZNF783, ZNF79, ZNHIT2, ZNHIT3, ZNHIT6
